Organism: Homo sapiens
Source: Harmonizome dataset Tahoe Therapeutics Tahoe 100M Perturbation Atlas
Set type: drug perturbation
Association: gene-drug perturbation associations by differential expression of gene following drug perturbation
Measurement: gene expression by RNA-seq

Increased expression (100):
AKAP12 ITPR2 MCL1 THSD4 EGR1 MTHFD1L HLA-B POTEF IFI6 AFF3 RAD51B DOCK5 HMGA2 SHC1 PITPNC1 SHANK2 ACTN1 INTS6 VCL YAP1 EIF2AK2 BRD4 BRD2 CMIP EEF1A1
TAPBP PRKCE TRIP12 RAB7A KPNA4 OSMR SFPQ TPM3 MYH9 TPM4 ATP2A2 SDK1 RIMS2 PMEPA1 KMT2D BPTF HDGF AEBP2 RYR3 PTPRN2 HLA-A PDE10A ATXN1 CSGALNACT1 CUX1
GBE1 EXOC4 STC1 RABGAP1L LRRFIP1 HIVEP2 ELL2 EEF2 PRH1 TIAM1 SCD ZSWIM6 BRAF PDLIM5 PARP14 P4HB ATP11A FLNA ERC1 IMMP2L GRAMD1B MEF2D EIF4G3 LOXL2 RRM2
INTS1 IGF2 NDRG1 HERC4 FAF1 AGAP1 CDK17 NABP1 TANC2 KCNMA1 PKM NTSR1 EXOC6B SETX AGRN R3HDM2 SVIL ICAM1 EXT1 SRRM2 ANKRD11 ALMS1 EGFR ZNF407 SLC4A7

Decreased expression (100):
HSPA5, HSP90B1, NPM1, PTMA, PABPC1, TXNRD1, KDM3A, OGA, RPL12, CSDE1, CALM2, GAPDH, MYL12B, NAP1L1, TMSB10, XPO1, ZFR, TFPI2, SMCHD1, RPLP1, CCND2, RPLP0, SPAG9, CANX, CAPZA1,
EIF1, VIM, AHNAK, YBX1, SRP72, RBM39, PHIP, RPL23, PRRC2C, PGK1, MATR3, GARS1, RAD21, MARCHF6, HSP90AA1, BBX, PTGES3, BRWD3, LDHB, RPS21, LUC7L3, HSP90AB1, H1-0, RLF, PPFIA1,
MYL12A, PPP2R2A, WSB1, ZNF292, SINHCAF, HNRNPU, RICTOR, TRPC4AP, PREPL, PPP2R5E, SCAF11, HIF1A, RPL34, NAMPT, MAP3K2, RPL17-C18orf32, TNPO1, TAX1BP1, GPHN, TM4SF1, ANXA2, STAG2, NPEPPS, DDX5, LMAN1,
EPRS1, GNAS, RPS8, GSTP1, LRPPRC, SEPTIN2, TRIO, GOLGA4, NIPBL, OLA1, RPL5, PCNP, ARFGEF2, CDYL, WDR45B, RSL1D1, COPB1, EIF4A1, RPL18, TPT1, NF1, RAP1A, RPS4X, MORF4L2, HIBADH

Gene set: Bisoprolol (hemifumarate)_NCI-H23
Bisoprolol (hemifumarate) perturbation in NCI-H23 cell line (Tahoe Therapeutics)
